# BMPR2 DELX4 MUTATION MOUSE GSE28043 SAMPLE 1735

Organism: Mus musculus
Source: KEA3, kinase perturbations GEO library
Content: genes that change after a single kinase is perturbed (GEO study)

Genes (199):
Tcp11x2, 1700048O20Rik, Stk26, 5430411C19Rik, Elapor2, Abcb1b, Adam33, Adcyap1r1, Adgrd1, Adgrg6, AI464131, AI503316, Ap4e1, Aplp1, Apoe, Arhgap42, Arl4a, Atp8a1, Avl9, B930095G15Rik, C030016D13Rik, C330024D21Rik, Cadm2, Casp14, Ccdc171,
Ccdc3, Cd200r1, Cd38, Cdc42bpg, Cdh3, Cish, Cldn10, Cldn11, Cldn15, Col12a1, Col8a1, Cpxm1, Cpxm2, Cpz, Ctsf, Ctsk, Cxadr, Cxcl13, Cyria, Cysltr1, Dbn1, Ddah2, Ddo, Disp2, Dmpk,
Dock5, Dock9, Dsel, Dusp15, Dusp5, Efs, Egln3, Eno2, Epb41l4a, Etnk2, Fabp3, Fez1, Fgf10, Fgfbp1, Flvcr2, Frmd4b, Gabrb1, Gcnt1, Glrx3, Gm6020, Gna15, Gnai1, Grm8, Gsta3, Gstm6,
Gucy1a2, H3c15, Hoxc13, Hoxc8, Ier5, Igfbp4, Igfbp6, Itga1, Itga10, Itm2a, Kank3, Kcnh7, Kcnq5, Khdrbs3, L3hypdh, Lama2, Lama4, Lancl3, Lhx9, Lrrc4c, Ltb4r1, Ltb4r2, Lurap1l, Malat1, Mapkapk3,
Meis1, Mir125b-1, Mir145a, Mir186, Mir29a, Mirlet7f-1, Mmp10, Naga, Ndn, Ndnf, Net1, Neto2, Nid2, Nkx2-9, Nova1, Npas3, Npr3, Nr4a1, Nrk, Ogdhl, Or8b53, Olr1, Pamr1, Pcdh17, Peg3,
Pip5k1b, Pkhd1l1, Plekhb1, Plet1, Plxna4, Pou3f4, Ppef1, Prkcz, Prl8a2, Ptges, Ptk2b, Ptprv, Rab3b, Rabl2, Raet1a, Rasgrp3, Rbm47, Rec8, Rhbdl1, Ripk3, Ror2, Rpl13a, Rps13, Scarna17, Serpinf1,
Setbp1, Sez6l, Slc22a17, Slc2a3, Slc39a10, Snora21, Snora23, Snora28, Snora34, Snora31, Snord35b, Snord37, Snord58b, Snord61, Snord73b, Snupn, Sorcs1, Spaca6, Sts, Syt14, Sytl1, Tango6, Tbx4, Tcfl5, Tec,
Tent5c, Tes, Tgfb3, Thrb, Thyn1, Tmem108, Tmem119, Tmem254, Tmem260, Tnip3, Trdn, Trib2, Trim12a, Tspan8, Ttyh2, Tubb2a-ps2, Tubb2b, Ube2ql1, Upk3b, Usp53, Vat1l, Vstm2a, Xlr3b, Zic1
